Set: NGF
Species: Homo sapiens
Database: Harmonizome dataset LINCS L1000 CMAP CRISPR Knockout Consensus Signatures
Description: nerve growth factor (beta polypeptide). This gene is a member of the NGF-beta family and encodes a secreted protein which homodimerizes and is incorporated into a larger complex. This protein has nerve growth stimulating activity and the complex is involved in the regulation of growth and the differentiation of sympathetic and certain sensory neurons. Mutations in this gene have been associated with hereditary sensory and autonomic neuropathy, type 5 (HSAN5), and dysregulation of this gene's expression is associated with allergic rhinitis. [provided by RefSeq, Jul 2008] (NCBI Entrez Gene Database, 4803)
Link: https://ncbi.nlm.nih.gov/gene/4803
Set type: gene perturbation
Association: gene-gene associations by differential expression of gene A following perturbation of gene B
Measurement: gene expression by L1000 assay

Increased expression (249):
PRDX2, SELENOP, IL13RA2, RPA3, KDM5D, HBB, RNASEH2A, SST, AURKB, CST3, CDC20, SCNN1A, GUSBP3, RPS5, KRT1, FBXO21, CALML5, EGLN3, EIF1AY, COL6A2, HLA-DPA1, ECI2, ARID4A, TOX3, VKORC1,
HOXB6, C7, SLC2A4RG, FGFR1, CD99, HADHA, IMPA2, OLFM1, RPS4Y1, FGF13, UBE2E3, LAGE3, TXNDC9, PAFAH1B1, ENPP2, SPC25, MMP2, DCXR, STEAP1, SEPTIN10, CPVL, FLNA, LORICRIN, RNASE1, TFF3,
CRIP2, GSTT1, SPARCL1, MYBL2, ESR1, FRZB, FBXO5, PRIM1, THYN1, GNAO1, SLC37A4, HYOU1, VPS72, OIP5, GSTA4, FASTKD3, PLN, ASF1B, PIMREG, BIRC5, NVL, SPON1, DSC1, RNF167, EEF1A2,
TIA1, LPCAT1, NFATC3, CXCL12, FIS1, CDCA3, NMU, ATRAID, COL1A2, ATP5ME, POLR2I, ESD, ACP6, RRAGA, PSRC1, HAT1, PLK1, DLGAP5, DEFB1, CCNB2, COX7B, TRMT5, ZDHHC4, KRT2, GLB1L2,
ACTB, KLHL23, PPA2, F13A1, NUSAP1, CIRBP, ANKRD49, DIXDC1, ATP5F1D, IGF1, EIF4EBP1, DSG1, TMEM45A, RIOX2, RAB20, TYRP1, ALDOA, DLK1, ARG1, HOXB7, COQ8A, SORL1, NIT1, CRLF1, TXNIP,
MFAP4, ELP5, STAT3, RFC2, TNFSF13B, CFH, DPYSL3, MSX1, RBM3, NDP, DEGS1, COPA, LIG1, FANCL, IGFBP2, CHMP6, NUP37, HOXC6, NSL1, AKR7A2, EPHX1, DDHD2, RMI1, CDCA4, PPP2R3C,
B3GNT1, SERPINF1, LSM5, SLC25A11, AKR7A3, CASP2, ASF1A, SPINK5, PMF1, TLCD3A, ANKS1B, EPHB2, H1-10, POLR2L, ETFB, TMEM106C, GINS2, BCHE, DHCR7, UQCRC1, COMMD8, LCE2B, CISH, PIGC, IL10RB,
TSPAN8, LANCL1, GNAI2, IFRD2, MAD2L1, BUB1, UQCR10, RARRES2, PCSK1, LAMP5, CLEC11A, CDKN3, PRDX4, PIP4K2B, DHRS11, H1-0, CDK1, ITGB3BP, DCK, UCKL1, RPL36, TMX4, UGT2B17, PGM1, PLGRKT,
HOXB2, VBP1, TACC3, NEIL3, ARL5A, WFDC2, CHN2, NDUFB6, TADA2A, ICAM3, PMCH, PTGIS, DUSP22, CHKB, KIF18A, MYO5C, CRYBG3, MRPL24, NHS, GAS2, GET3, TCTA, DTYMK, OAZ1, COL4A5,
TRAPPC4, IMPDH2, AKAP8L, PON3, FABP6, CCNF, SRP9, TPRKB, BDH1, KANK2, COL3A1, SPAG4, CABIN1, ITGAE, SELENOW, CAAP1, POLR3K, PER3, SLURP1, SKIC8, COQ2, MCM2, USP13, THAP7

Decreased expression (250):
HSPA1A, BASP1, CXCL8, GABRP, S100A8, ANXA1, SIK1, KRT15, GPRC5A, KRT7, MMP9, CRYAB, KRT19, GADD45A, IL1RN, KRT14, ADM, KRT13, PLK2, KRT5, FTH1, TACSTD2, CHP1, SGK1, SWAP70,
HTRA1, ATF3, S100A10, CA12, GJA1, SCGB2A2, CHI3L1, CTSD, SLC2A3, RGCC, NRCAM, CYP1B1, KCNJ16, TRIM29, LYN, TFPI2, CDKN1A, NAMPT, HMOX1, DKK1, SERPINB5, TIMM22, RND3, XIC, RFTN1,
NFIL3, S100P, CHST15, ABLIM1, EMP1, SLC38A1, PITX3, MAFF, LXN, SPRR3, CTSL, H2BC5, MYOF, SERPINB2, GSDME, KRT23, H2AC6, NEU1, PAPSS2, BTF3P11, STC2, P3H2, SAT1, IRS2, MYO6,
PDE8B, POSTN, VAMP8, NT5E, SCPEP1, MX1, CCNA2, TM4SF1, DDX21, GNAS, BAMBI, SOD2, PFKFB3, MIR22HG, NEAT1, BBOX1, S100A9, LAMB1, FN1, TIMP3, KLF9, MICB, SLPI, TCN1, DUSP5,
RAB29, CCN2, MBD2, CRISP3, IFI6, RARRES1, WWC1, FNDC3B, INPP4B, SQSTM1, NEDD9, FGF1, ISG20, CAST, PIK3CA, SMAD3, PLAAT3, MFAP3L, PTK2B, MT1X, STK38, PLPPR4, INHBA, NOTCH1, MYC,
PTP4A1, PERP, AREG, RAP1B, SIRPA, OLFML2A, GPNMB, UBE2L6, SLC7A7, MMP7, RAI14, HSPA2, TSPO, BLNK, BTG1, PXDC1, RALA, KLHL24, CNTN1, DIPK1A, NUPR1, TFRC, PPP1R15A, IL6ST, VAV3,
PEG10, THBS1, KRT6B, CDH1, KRT6A, CSRP2, PLAUR, GABARAPL1, SLC2A10, MAP7, FKBP11, PLBD1, EHD3, DRAM1, IER5, DSP, OGFRL1, RELB, MET, KRT8, PTPRD, EIF6, C3, COBL, RIPK2,
SNCA, LTF, CRELD2, HSPA5, GSDMB, MAP1LC3B, UCHL1, ADAM10, COTL1, GALNT1, DSG3, HK2, DNAJB2, YPEL5, VEGFC, LAMC2, SLC2A5, JUP, DEPP1, BPGM, TSPYL5, SMURF1, SOX9, EDN1, KRT17,
KCNJ15, CCT2, DDX3X, CNN3, UPK1B, ABHD4, SLC7A5, HBEGF, MLLT11, TRIP6, ELOVL5, MARCKS, MITF, ELMO1, PELI1, TUBB6, CPSF4, OPTN, EPHA2, PGAP3, VEGFA, FRS2, EFHD1, AKT3, TNFRSF10B,
SERPINH1, CSF2RB, NEBL, GPX2, DNAJC6, CEMIP, TAP1, ECM1, NTM, BAG3, H1-2, ABCF1, FBN2, DDIT4, DNAJC2, LCP1, SAMD4A, HSPH1, TNIK, APOD, PCDH9, FADS3, MFGE8, ZNF395, FXYD3
